Gene set: LJP007 MCF7 24H-NVP-TAE226-0.37
Species: Homo sapiens
Database: Enrichr library LINCS L1000 Chem Pert
Set type: genes differentially expressed after treatment with a drug or compound
Resource: https://clue.io/

Up-regulated or higher (93):
ANXA3, SCUBE2, ADAMDEC1, SCGB1D2, IRS2, CLDN3, PLCB4, ALCAM, CD55, PF4, MEIS1, GATA3, LDOC1, LHFPL6, ERBB2, MXI1, H1-2, BASP1, GNG11, IKZF1, PDCD4, PALLD, PLEKHA5, TNFSF10, TFAP2B,
DNAJC6, ST6GALNAC2, RAI2, H2AC6, CELSR2, STAT1, SRRM2, H2AC25, MVP, PAPSS2, ZBTB18, APPBP2, CCNG2, CD24, CTBP2, ENPP4, TBC1D9, NBPF10, WIPI1, APOD, FHL2, FXYD3, TRIM8, SPATA20, GPR137B,
RAB13, CYFIP2, SEC14L1, MAPT, POLR1D, GSTM3, HES1, MFAP5, PCP4, PRAF2, ERBB3, ZMYND8, NRIP1, KLHL24, LXN, PRKAR2B, KLF5, PIK3IP1, MYC, CYP1B1, GNB5, SLC12A2, ADD3, CD9, CXCL11,
YPEL5, IGF1R, DSP, DDIT4, CRIM1, TACSTD2, CELSR1, SPINK2, SRGN, FOXO4, H3C10, CCN1, IGFBP7, SYT1, GRN, AREG, DAB2, TRIM22

Down-regulated or lower (42):
- S100A8 (S100 calcium binding protein A8)
- PROM1 (prominin 1)
- POU4F1 (POU class 4 homeobox 1)
- PI3 (peptidase inhibitor 3)
- RFC5 (replication factor C subunit 5)
- GPX3 (glutathione peroxidase 3)
- RAD23B (RAD23 nucleotide excision repair protein B)
- ENO1 (enolase 1)
- TMEM45A (transmembrane protein 45A)
- CD34 (CD34 molecule)
- GPI (glucose-6-phosphate isomerase)
- TUBB (tubulin beta class I)
- IARS1 (isoleucyl-tRNA synthetase 1)
- ABCB6 (ATP binding cassette subfamily B member 6 (LAN blood group))
- NOL3 (nucleolar protein 3)
- CDC20 (cell division cycle 20)
- COPS7A (COP9 signalosome subunit 7A)
- FABP5 (fatty acid binding protein 5)
- SLC16A1 (solute carrier family 16 member 1)
- MALL (mal, T cell differentiation protein like)
- ITM2A (integral membrane protein 2A)
- SLC16A3 (solute carrier family 16 member 3)
- AKR1B10 (aldo-keto reductase family 1 member B10)
- CXCL5 (C-X-C motif chemokine ligand 5)
- PKM (pyruvate kinase M1/2)
- PSME3 (proteasome activator subunit 3)
- EIF5 (eukaryotic translation initiation factor 5)
- COL9A3 (collagen type IX alpha 3 chain)
- ADISSP (adipose secreted signaling protein)
- CDKN2C (cyclin dependent kinase inhibitor 2C)
- GPC3 (glypican 3)
- PGAM1 (phosphoglycerate mutase 1)
- AFP (alpha fetoprotein)
- TPM4 (tropomyosin 4)
- ODC1 (ornithine decarboxylase 1)
- VDAC1 (voltage dependent anion channel 1)
- AGT (angiotensinogen)
- BCHE (butyrylcholinesterase)
- PHGDH (phosphoglycerate dehydrogenase)
- SERPINA1 (serpin family A member 1)
- PAICS (phosphoribosylaminoimidazole carboxylase and phosphoribosylaminoimidazolesuccinocarboxamide synthase)
- LMO4 (LIM domain only 4)
